Organism: Homo sapiens
Source: Enrichr library LINCS L1000 Chem Pert Consensus Sigs
Set type: genes differentially expressed after treatment with a drug or compound
Resource: https://maayanlab.cloud/sigcom-lincs/#/Download

Up-regulated or higher (247):
AASDHPPT, ACP5, ACTR10, ADAMDEC1, ADGRG2, ADORA2B, AHR, ANPEP, ANXA2, APOBEC3G, APOC1, AQP4, ARPC5, ARPP19, ARPP21, ATG3, ATP5F1C, ATP6V1D, BATF3, BBOX1, C1D, C1QA, CA12, CA2, CAPG,
CAPZA2, CASP1, CASP7, CCRL2, CD14, CD40, CD53, CD58, CD69, CD86, CD93, CDC42, CDC42EP4, CDK1, CDKN2A, CDKN2C, CDKN3, CEACAM7, CFH, CFI, CHI3L1, CHI3L2, CHN1, CLCA1, CLCA4,
CLIC1, CLIC5, CNIH1, COLEC12, COMMD10, COMMD8, COPS4, CRIP2, CRK, CSF2RB, CSTA, CXCL10, CXCL13, CXCL14, CXCL9, CYB5A, CYTIP, DAXX, DCK, DCTN3, DCTPP1, DCUN1D4, DENND1B, DEPP1, DHRS9,
DMAC2L, DNAJA3, DOCK4, DOK5, ECI2, EEF1A2, EEF1E1, EFEMP1, EGLN3, EMP3, ENPP2, ETNK1, EVI2A, FABP5, FCGBP, FEZ2, FKBP1B, GALNT6, GATM, GBP1, GEMIN2, GGH, GJA1, GLIPR1, GMFB,
GOLT1B, GPR37, GPR88, GRAMD1C, GSTO1, GUCY1A1, GUCY1B1, HBB, HILPDA, HOPX, HOXB7, HPGD, HSPA2, HTR3A, ICAM2, IDO1, IFI30, IL1R2, IL32, INHBB, ITGAE, ITGB1BP1, JCHAIN, JPT1, KRT8,
LACTB2, LAMA4, LAMP5, LGALS4, LMO2, LPAR1, LPL, LSM4, LST1, LXN, LY86, LYPD1, LYZ, MCTS1, MCUR1, MECOM, MEOX2, MMP19, MMP9, MNAT1, MREG, MRPL13, MRPL15, MRPS18A, MRPS7,
MS4A12, MT1M, MYBPC1, NEDD9, NETO2, NFE2L3, NHP2, NNMT, NPY1R, NSG1, NXT1, NXT2, OSBPL3, OXTR, PCK1, PDCD10, PECR, PEX2, PKP2, PLA2G2A, PLAC8, PLEK, PLGRKT, PLK1, PNO1,
POLE2, PRKAG2, PRKAR2B, PSMA3, PSMA6, PSMD10, PUDP, PYROXD1, RARRES2, RBP1, RGS1, RNASE1, RNASE6, RPA3, RPP40, S100A9, S100B, SAMSN1, SAR1B, SCG2, SELENBP1, SELENOP, SELENOW, SELL, SIVA1,
SLC1A3, SLC25A24, SLC26A3, SLC35A5, SLN, SNCAIP, SPON1, SPP1, SPRY1, SRGN, SRI, SRPX2, STK17A, SUB1, SYNPO, TAGLN2, TDO2, TEX10, TFEC, TFPI, THY1, TIMM22, TIMM8B, TIMM9, TMEM14A,
TMEM14B, TMEM158, TMEM176A, TMEM176B, TMEM33, TMOD1, TMX1, TNFSF10, TNNT1, TPGS2, TPM4, TRAPPC3, TXNDC9, TYROBP, UGT2B15, UGT2B17, VCAM1, WT1, YWHAE, ZCCHC10, ZG16, ZNF226

Down-regulated or lower (242):
ACSL1, ACSL3, ADCY2, AHCYL1, AKAP8L, AKR1C2, ANKRD10, AP3D1, APBA2, APOD, ARGLU1, ARHGEF4, ASPN, AUTS2, AZGP1, BCLAF1, BCR, BMP2, BRD2, BTG1, BTG2, CAPN3, CBX7, CCN2, CD4,
CDH1, CDK5RAP3, CDKN1A, CDV3, CEACAM6, CEMIP2, CES1, CHAC1, CHD7, CHKA, CIAO3, CLGN, CNN1, COL11A1, COL15A1, COL16A1, COL9A2, COMP, COPG1, CREB3L2, CRISP3, CRISPLD2, CRTC3, CRYBG1, CTBP2,
CXCL1, CYP1B1, CYP24A1, DDAH1, DDIT4, DDX3Y, DES, DNM1, DPYSL2, DSP, DVL3, EIF3A, EIF5B, EPB41L2, EPHA3, ERCC5, ERMP1, FAM50A, FBXW4, FGG, FOSB, FOXJ3, FUBP1, FUS, G6PD,
GALNT2, GAPDH, GEM, GLG1, GNA11, GNAS, GOLGA8A, GOLGA8H, GRK2, GTF3C1, HECA, HERC6, HIP1R, HIVEP2, HLA-B, HMGCS1, HNRNPA1, HSPA6, IDE, IDH1, IER5, IFI44L, IFIT1, IGFBP5, IKZF1,
INSR, INTS6, IRAK1, IRS1, IRS2, IRX5, ISG15, JAG1, JAK1, JMJD1C, KDM5D, KHDC4, KIF2C, KLF2, KLHL21, KLHL24, KLK11, KLK2, KLK3, KRT15, LIMCH1, LRIG1, LSS, LTBP3, MAGEA6,
MAGED1, MAP7, MICAL1, MKNK2, MPO, MSMB, MYB, MYH11, MYO5C, NASP, NAV2, NBPF10, NFASC, NFATC3, NINL, NKX3-1, NOP53, NPIPA1, NR3C1, NR4A2, NUDT9, NUMA1, NXF1, OGA, OLFM4,
OSR2, PABPC3, PALLD, PARP6, PDXDC1, PEBP1, PHF20, PIEZO1, PIK3CD, PILRB, PIP, PLEKHM1, PNISR, PNMA8A, PNN, PPIB, PPP3CA, PRG2, PRRC2B, PRTN3, PUM1, RABGAP1L, RASA4, RBBP6, RBL2,
RBM34, RBPMS, RPS26, RPS4Y1, RRAGD, RSRC2, RSRP1, RTN3, SAFB2, SCD, SCGB1D2, SCGB2A2, SCNN1A, SEC31A, SEMA3C, SERINC1, SERINC5, SFRP1, SFRP4, SLC2A3, SLC39A6, SNRNP70, SNX1, SPG11, SPG7,
SPOCK1, SRRM2, STAT1, STC1, STK26, SUN1, SVIL, SYNE1, TARBP1, TBC1D4, TECR, TENT5A, TFPI2, TGFA, TGFBR3, TKTL1, TM9SF3, TMEM87A, TNFAIP3, TNK2, TOP2B, TOX3, TPCN1, TPR, TPSAB1,
TPSB2, TTC3, TUFT1, UBR5, UPF3A, WIPI2, XYLT1, YBX1, ZBTB16, ZBTB18, ZC3H11A, ZCCHC14, ZDHHC11, ZMYM2, ZMYND8, ZNF423, ZSWIM8

Gene set: Ofloxacin
